transfection with siRNA targeting metastasis suppressor GSN GSE53668 mcf7:251
Homo sapiens, Enrichr library MCF7 Perturbations from GEO

Study: GSE53668
Set type: genes differentially expressed in MCF7 cells after a perturbation
Resource: http://www.ncbi.nlm.nih.gov/geo/

Up-regulated or higher (417):
AARS1, ABRACL, ACTL6A, ADIPOR1, AHCY, AKR1C1, AKR1C2, AMIGO2, AMZ2, AP1S1, AP2M1, APEX1, APH1A, APPBP2, ARF4, ARF5, ARL6IP5, ARMCX1, ARMCX6, ARPC1A, ARPC1B, ASS1, ATOX1, ATP5F1B, ATP5MC1,
ATP5MC2, ATP5MC3, ATP5ME, ATP5MF, ATP5MJ, ATP5PD, ATP5PF, ATP6AP1, ATP6V0D1, ATRAID, B2M, BAG3, BAMBI, BASP1, BCAS3, BEX3, BLVRB, BOD1, BRK1, BTG1, C12orf57, C12orf75, C15orf61, CAPNS1, CCNG1,
CCNI, CCT3, CD24, CD63, CDC26, CDIPT, CDKN1B, CEBPB, CERS2, CHCHD1, CHCHD2, CHMP2A, CIAO2A, CIAO2B, CLDN3, CLDN7, CLIC1, CLIC3, CMC1, COMMD6, COX4I1, COX5A, COX5B, COX6B1, COX7A2,
COX7A2L, COX7B, COX8A, COXFA4, CSNK2B, CSRP1, CUEDC2, CUTA, CYC1, DAD1, DCTPP1, DCXR, DDB1, DDIT4, DDOST, DHX40, DKK1, DYNLL1, DYNLT1, EBPL, ECI1, EDF1, EEF1A2, EEF1D, EEF2,
EEIG2, EIF3G, EIF3I, EIF3K, EIF4B, ELOB, ENOPH1, ENSA, ERP29, FAM220A, FAU, FBL, FBP1, FDX1, FIBP, FIS1, FTH1, FTH1P5, FTL, FUCA2, GABARAP, GABARAPL2, GAS5, GATD3, GET1,
GINS1, GNB2, GOLPH3, GPI, GPX4, GREB1, GSTM3, H2AC19, H2AC6, H2AJ, H2BC12, HAX1, HDGF, HEBP2, HIKESHI, HINT1, HINT2, HLA-A, HMGN3, HNRNPC, HSD17B10, HSPA1A, HSPA1B, ID2, ID3,
IER3, IFITM1, IFITM2, IFITM3, IGFBP2, IRF2BPL, IRX3, ISCA2, ISG15, ISOC1, ITM2B, JTB, KIAA1191, LAMTOR1, LAMTOR5, LAPTM4B, LASP1, LGALS1, LINC01003, LOC100506847, LOC728825, LSM2, LYPLA1, MAGED1, MDH2,
MDK, MIF, MKNK2, MMADHC, MPG, MPLKIP, MRGBP, MRPL10, MRPL21, MRPL3, MRPL33, MRPL36, MRPL53, MRPL57, MRPL9, MRPS18B, MRPS21, MRPS24, MSRB1, MTCH1, MTPN, MZT2A, MZT2B, NAA38, NAA50,
NAXE, NDUFA1, NDUFA12, NDUFA13, NDUFA3, NDUFA8, NDUFB1, NDUFB10, NDUFB11, NDUFB2, NDUFB4, NDUFB5, NDUFB9, NDUFC1, NDUFS3, NDUFS8, NEDD8, NELFCD, NHERF1, NHP2, NICOL1, NIPSNAP1, NME1-NME2, NME4, NOP10,
NOP53, NOSIP, NPC2, NPTN, NQO1, NR2F2, NRAS, NTAQ1, OAZ1, ODC1, OST4, OSTC, PARK7, PCBP1, PDLIM1, PDZD11, PEBP1, PEDS1-UBE2V1, PFDN5, PFN1, PFN2, PGAM1, PHB1, PHB2, PIAS3,
PIGP, PKIB, PKM, PNMA1, PNRC1, POLR1D, POLR2G, POLR2I, POLR2J, POP7, PPA1, PPIB, PPIC, PPP1CA, PPP1R35, PPP4C, PRDX1, PRDX4, PRDX5, PRDX6, PRELID1, PRMT6, PRR13, PSMA1, PSMB3,
PSMB5, PSMB6, PSMD8, PSME1, PSMG2, PTMAP5, PTRHD1, PTTG1IP, PUF60, QARS, RAB25, RAB5IF, RABAC1, RBM4, RBX1, RHOA, RHOC, RMI2, RNASEH2A, RNASEK, RNF11, RNF114, RNPEP, RPA3, RPL19,
RPL26, RPL28, RPL29, RPL3, RPL36, RPL4, RPL8, RPN1, RPS14P3, RPS27L, RPS8, RPS9, RRAGA, RXRA, S100A10, S100A11, SAC3D1, SCAND1, SDF4, SEC11A, SEC23A, SEC23B, SEC61B, SELENOT, SF3B5,
SF3B6, SFXN2, SH3BGRL3, SIAH2, SLC25A1, SLC25A6, SLC35B2, SLC7A5, SMG8, SMIM26, SMNDC1, SNHG19, SNHG6, SNHG8, SNRNP25, SNRPC, SNRPD2, SNRPG, SNX3, SOD1, SPAG7, SPCS1, SRP14, SRSF9, SSR2,
SSR4, STARD10, STARD3NL, STOML2, STUB1, SULF2, SUMO2, SUPT4H1, SYNGR2, SYPL1, TAGLN2, TAX1BP3, TBCB, TCEAL1, TCF25, THOC3, TIMP1, TKT, TM9SF2, TMBIM6, TMED2, TMEM126A, TMEM14A, TMEM14B, TMEM14C,
TMEM183BP, TMEM205, TMEM258, TMEM64, TMEM9, TMSB10, TMX1, TOMM5, TPD52L2, TPI1, TRAPPC5, TRMT112, TSEN34, TSPYL4, TST, TSTD1, TUBA1A, TUFM, TXNDC12, TXNDC17, UBA2, UBE2A, UBE2E3, UBE2M, UBE2S,
UFC1, UQCR10, UQCR11, UQCRB, UQCRC1, UQCRFS1, UQCRH, UQCRQ, USP32P2, UXT, VAMP8, VKORC1, VPS25, WDR83OS, ZFAS1, ZNF217, ZNHIT1

Down-regulated or lower (183):
ACTB ACTG1 AGR2 ALCAM ANLN ANP32B ARPC3 ASPM ATAD2 BAZ1A BCAS2 BCLAF1 BRIP1 CA2 CALM2 CAP1 CCDC47 CCT6A CDH1 CDK1 CDKN3 CEBPZ CLTC COX6C CSDE1
DCAF6 DDX1 DDX21 DDX5 DHX15 DKC1 DSP EEF1A1 EIF2S2 EIF3A EIF4A1 EIF5 EPCAM GAPDH GGCT GMNN GNL3 GSN H2AZ1 H3-3B H3P6 H4C3 HIF1A HMGB1 HMGB2
HMGCR HMGN1 HMGN2 HMMR HNRNPA1 HNRNPA1P10 HNRNPA2B1 HNRNPA3 HNRNPAB HNRNPH1 HSP90AA1 HSP90AB1 HSP90B1 HSPA5 HSPD1 HUWE1 IARS1 IDI1 ITGAV KARS1 KIF20A KIF5B KRT18 KTN1 LMNB1
MALAT1 MAPK6 MIR1244-3 MIR21 MPHOSPH10 MRFAP1 MT-ATP6 MT-CO1 MT-CO2 MT-ND2 MT-ND3 MT-ND4 MYL12A MYL12B MYO5C NACA NBPF10 NBPF14 NBPF15 NOP58 NPM1 NRIP1 NUCKS1 NUP107 PABPC1
PAPSS2 PIK3R1 PRC1 PSMA4 PSMB1 PSMC1 PSMC2 PSMD1 PSMD14 PSMD6 PTGES3 PTMA RAB1A RAB31 RASEF RASGRP1 RPL13AP6 RPL21 RPL23A RPL24 RPL27A RPL30 RPL32 RPL35 RPL37A
RPL39 RPL41 RPL5 RPL6 RPL7 RPL7A RPL9 RPLP0 RPS14 RPS15A RPS17 RPS18 RPS2 RPS20 RPS21 RPS23 RPS24 RPS27 RPS3A RPS4X RPS6 RPS6KB1 RPS7 RPSA RRM2
SERF2 SERPINA3 SET SLC25A5 SLC38A1 SLC39A6 SLC6A14 SMC3 SMC4 SNHG1 SRP9 SUCO SYTL2 TFF1 THOC2 TMSB4X TOP1 TOP2A TOPBP1 TPD52L1 TPR TPT1 TRMT5 TSPAN13 TTC3
TUBA1B TUBA1C TUBB TUBB4B TXNDC5 UBC UGDH WWP1
